Organism: Homo sapiens
Source: Enrichr library Drug Perturbations from GEO
Set type: genes differentially expressed after treatment with a drug or compound
Resource: http://www.ncbi.nlm.nih.gov/geo/

Up-regulated or higher (245):
NINL, AP1G2, CX3CR1, ACP3, PACSIN3, CDCP1, FGFBP1, PI3, KLK13, SH3TC2, CCK, HSPB1, ANXA3, NKG7, EVPL, EPHA2, SMAGP, ALOX15, CAMP, ATP12A, SERPINB4, EPHX3, KRT15, RASSF9, STAR,
NES, CTSV, CD24, SERHL, SLC6A14, KLK10, KRT7, CYP2B6, GALNT14, PGBD5, LTB, LY86, KLK6, NGB, TMPRSS4, HOMER1, SERPINB3, BIK, PAK6, GALNT6, SYNGR3, MYC, STRA6, OLFM4, CHRNA9,
CDON, LAD1, SUSD4, CRABP2, SLC39A2, CNP, S100A2, HLA-DPB1, CALB2, CEACAM1, HBEGF, ZNF365, MAP3K14, SELE, MLPH, CCL18, IRF1, PRSS22, P2RY13, EHF, CBL, LIPG, GUCY2F, LINC01587, SOWAHC,
TFF2, IL32, SPRR2B, SKAP1, IL2RG, DSG3, POU3F1, FABP5, ST6GALNAC2, ITGB6, ADRA2C, CD1C, RARRES1, PAEP, JCAD, SIPA1L1, FLT3, VNN1, GPX2, KLRF1, FLT3LG, CLDN4, CEL, KRT16, OLAH,
SERPINA3, VTCN1, PLAC8, CWH43, SLC12A8, FABP6, SCGB1A1, ZBED2, COXFA4L2, DEFB1, CCL2, CDH3, ADCY8, CCL27, KRT6C, DOK2, CYP4B1, PAQR6, S100A8, CCL19, RBP1, RTEL1, TTLL4, SASH3, PALMD,
SPINK5, GCNT3, KLK7, PER1, BCL3, NR1D1, SLC13A2, CD53, SLC6A8, JCHAIN, KCNJ2, ARHGEF5, CD1E, LTB4R, CHI3L2, PLAT, PDLIM1, CYB5R2, DUOX1, BIRC3, RPS4Y1, FXYD3, EHD3, SLC5A6, THBS4,
CEACAM6, CPEB1, LCN2, CLEC10A, LTF, NPY4R, CXCR2, FAM30A, ELF3, TH, SAMD9, CLIC3, UBD, SCGB1D1, GALE, ZC3H12A, CRNN, CLDN10, NR4A2, RELB, TGM1, KRT18, S100A7, ERO1A, ETHE1,
CCL20, FUT3, S100A9, TM4SF1, IVL, RPS6KA1, DDX3Y, TEKT2, PGLYRP4, ATP6V0A4, RIPK4, HCAR3, HSPB3, TRDV3, MICAL3, XAGE1B, SPRR1B, EDN3, ALOX5AP, PIPOX, BHLHE41, ADM, CORO1A, TRIM16, KIF21B,
CYP26B1, CER1, S100P, DSC2, CD37, DEFB4A, HSD17B2, S100A14, RHCG, SCNN1B, PNP, GALR2, CX3CL1, CD207, TMEM132A, DPEP3, PTGDR2, MYO18A, GNA15, SEC14L2, DEF6, ALDOC, VEGFA, CAPN3, BNC1,
KRT23, EFHD2, ETS2, PITPNM1, BLNK, DHRS9, SLC16A6, CYP2B7P, NFKBIA, PCOTH, PDZK1IP1, BHLHE40, CHRND, NETO2, ST3GAL1, STX11, THEMIS2, HLA-DRB3, SERHL2, UMOD

Down-regulated or lower (355):
ABHD5, ACAT2, ACKR2, ACKR3, ACLY, ACO1, ACOT2, ACOX2, ACP6, ACSBG1, ACSL5, ACYP2, ADA, ADAMDEC1, ADAMTS2, ADAMTS5, ADGRG2, AGPAT3, AGTR1, AKR1C3, ALDH1A1, ALOX15B, AMACR, AMY2B, ANGPTL2,
ANGPTL7, ANXA5, AOX1, APMAP, APOC1, ARHGAP29, ARL5A, ASPN, ATAD2, AZI2, BAG2, BCAP29, BCAT2, BDH1, BEAN1, BET1, BMX, BPY2, BTD, C1QTNF3, C8orf44, CASP8AP2, CCL17, CCNB1, CCNG2,
CCT6B, CD14, CD70, CDK5RAP1, CDKL2, CELF2, CENPE, CFAP45, CGREF1, CHI3L1, CHPT1, CHRDL1, CILP, CLEC3B, CLK4, COCH, COL10A1, COL11A1, COL14A1, COL5A1, COL5A2, COL6A3, CPB2, CPM, CPQ,
CPZ, CRAT, CREG1, CSRP2, CXCL11, CXCL13, CXCL9, CYB5R3, CYP1A1, CYP1B1, CYP4F8, DBT, DCLK1, DCPH1, DHRS2, DIRAS3, DNAAF2, DNAJA1, DNAJB14, DNASE1L2, DTX4, ECT2, EI24, ELOVL4, EML1,
ENDOU, ENPP1, ENPP4, EREG, FA2H, FABP7, FADS1, FADS2, FAM3C, FAP, FAR2, FAT4, FBN1, FBP1, FBXL7, FCF1, FHL5, FKBP14, FMO1, FNDC4, FSTL1, G6PD, GABRA4, GAS2, GGPS1,
GK, GK3, GLDC, GLRB, GLRX5, GPD1, GSDME, H1-2, H2BC4, H3C10, H4C3, HACD2, HAO2, HAS2, HBA1, HBB, HBD, HDAC4, HEXB, HGD, HLCS, HMG20A, HMGCR, HMGCS1, HS2ST1,
HS3ST2, HSD11B1, HSD3B1, IDI1, IGLL3P, IL1R2, INCENP, INSIG1, IRS1, ITGA1, ITIH5, KAT2B, KCNJ15, KCNK2, KDELR3, KNTC1, KRT33B, KRT35, KRT38, KRT85, KRT9, KRTAP1-1, KRTAP1-3, KRTAP4-7, LACTB2,
LAMB1, LGR4, LGR5, LINC00312, LMAN1, LOX, LOXL1, LRRC15, LRRC17, LRRC2, LUM, LYVE1, MAN1A1, MANEA, MATN4, MBOAT2, MC5R, MCCC1, MCUB, ME1, MECR, MERTK, MEST, METTL4, MFAP3L,
MFAP4, MFAP5, MGP, MME, MMP1, MMP10, MMP12, MMP13, MMP27, MMP3, MMRN1, MN1, MOCOS, MRPL19, MSMO1, MTCL1, MVD, MVK, NAALAD2, NAP1L3, NDUFA8, NHP2, NLRP2, NOX4, NPL,
NPTX1, NR1H3, NREP, NSDHL, NTAN1, NUS1, NUS1P3, OGN, OLFML2B, OMD, P3H1, PAQR3, PARVB, PCOLCE, PCOLCE2, PCTP, PDE11A, PDE6A, PDE8B, PDHA1, PDHX, PDSS1, PDZK1, PDZRN4, PECR,
PELI1, PEX11A, PGRMC1, PID1, PIEZO2, PIGK, PIK3C2G, PINLYP, PKLR, PLA2G2F, PLA2G7, PLGLA, PLPP1, PPARG, PPM1B, PPP1CC, PRG4, PRKG2, PRRX1, PRSS23, PSRC1, PTPN20, PTPRG, PTX3, PWAR5,
PXMP2, PXMP4, RCN1, RCN3, REG1B, RERGL, RETREG1, REV3L, RORA, RP2, RPL23AP7, RPS21, S100A3, SAR1B, SCRG1, SCRN3, SEC23A, SECISBP2L, SEPTIN11, SERPINA5, SGK2, SKIC8, SLC15A2, SLC16A7, SLC19A3,
SLC25A11, SLC25A17, SLC26A2, SLC26A3, SLC27A2, SLC2A10, SLC30A10, SLC7A5, SNX24, SOAT1, SORD, SPOCK1, SRD5A1, SRPX2, SULF1, TCHH, TDRD12, TENT5C, TF, TGFBR3, THBS3, THY1, TM7SF2, TMEM100, TMEM164,
TMEM268, TMEM70, TMEM97, TNFAIP6, TRIL, TRIOBP, TSPAN6, TSPAN8, TWIST1, UAP1, UBIAD1, UCHL1, UGT2A2, UPB1, VCAN, VGLL3, VNN2, WASF1, WNT5A, XBP1, ZBTB16, ZBTB6, ZEB2, ZIC1, ZNF107,
ZNF117, ZNF124, ZNF385D, ZNF43, ZNF675

Gene list: isotretinoin 5282379 human GSE10433 sample 2498
Study: GSE10433
